Organism: Homo sapiens
Source: Enrichr library LINCS L1000 Chem Pert Consensus Sigs
Set type: genes differentially expressed after treatment with a drug or compound
Resource: https://maayanlab.cloud/sigcom-lincs/#/Download

Up-regulated or higher (246):
ABCG2, ACLY, ADD3, AKR1C3, AKR7A2, ANKRD46, AQP3, ARHGDIB, ARPC5, ASCL1, ATG3, ATP5F1C, AURKB, AZIN1, BAALC, BGN, BIRC5, BPIFA1, C3, CASP2, CAST, CBR3, CCL2, CCNA2, CCNB1,
CCNE2, CCNF, CCT4, CD14, CD200, CD300A, CD53, CD74, CDC45, CDCA4, CDH6, CDK1, CEACAM5, CFAP20, CFI, CHEK1, CHL1, CHMP2B, CLCA1, CLCA4, CLDND1, CLEC11A, CLEC2B, CLTB, COMMD10,
COMMD8, CRIP1, CTSC, CTSH, CX3CL1, CXADR, CXCL14, CXCL5, CXCL6, CXCL8, CYBA, CYC1, DCTN3, DEFB1, DERA, DHFR, DHRS9, DNTT, EAPP, EDNRB, EFNA1, EGLN3, EIF2S3, EIF5, ENPP2,
ENTPD3, ESR1, EVI2A, EXO1, F12, FABP7, FCGBP, FERMT1, FLT3, FOXG1, FYB1, FZD6, GABRP, GAD1, GGH, GINS1, GINS2, GINS3, GOLT1B, GPM6B, GRAMD1C, HACD3, HEBP2, HEY1, HLA-B,
HLA-C, HLA-DRA, HLA-DRB1, HLA-F, HS3ST1, IKZF1, ITGAE, ITGB1BP1, ITM2C, ITPRID2, KCTD12, KIF20A, KLK6, KRT1, KRT10, KRT13, KRT14, KRT19, KRT5, KRT6A, KRT6B, LACTB2, LAMC2, LAPTM4B, LCN2,
LPAR6, LY75, LYPLA1, MAL, MAP2K6, MCM10, MLF1, MMP10, MMP12, MREG, MRPL15, MSX1, MUC16, MUC4, MYLK, MYRF, NAT1, NCK1, NDUFB5, NEIL3, NPM1, NQO1, NRAS, NSL1, OIP5,
PCNA, PCSK1, PDCD10, PECR, PEX2, PFKFB3, PGAM1, PLCB1, PLEKHB1, PLK1, PLK2, PLLP, PMP2, POLE2, POLE3, POLG2, POLR2K, PPIF, PRIM1, PROM1, PRPF4, PTBP3, PTPRZ1, PUF60, PXMP2,
RAB25, RAD51AP1, RARRES1, RCAN1, REEP5, RGS2, RNASET2, RNF130, RPP40, S100A2, S100A8, S100A9, S100P, SCAMP1, SCGB2A1, SCYL2, SDC2, SELENOP, SELENOT, SELL, SERINC5, SERPINA1, SERPINB3, SERPINB5, SERPINF1,
SERPINI1, SINHCAF, SIVA1, SLC1A1, SLC25A46, SLC2A5, SLC39A4, SMC1A, SNRPB, SOSTDC1, SPARC, SPC25, SPOCK2, SPON1, SPTSSA, SSR1, SUMO3, TAF9B, TAGLN2, TBL1XR1, TBXA2R, TCN1, TEX10, TF, TFRC,
TMEM14A, TMEM45A, TMEM70, TMPRSS4, TNFSF10, TPGS2, TPM4, TRAM1, TRIM16, TRIM29, TRIP13, TSPAN7, TXN, TXNDC9, UBE2C, UPK1B, VAMP5, VSNL1, WFDC2, YWHAE, ZNF706

Down-regulated or lower (241):
ASS1, DDAH1, MICAL1, TMEM131L, UCHL1, FBXW12, DMPK, TPCN1, MTCL1, SRRM2, SCD, CHRDL1, LTBP1, ALDH1A1, GSE1, MAST2, ASNS, CALCOCO1, PLXNB2, TRIB3, EIF1AY, HOOK2, ZNF211, SEMA3C, RFTN1,
SVIL, ZNF532, ZDHHC11, ZNF586, ANKRD11, DDIT3, PDLIM5, MAOA, PSAP, LAMB2, TTC39A, MAMLD1, BHMT2, GRB10, EZR, ACADVL, NAV2, ALCAM, COL14A1, ANK2, COL4A3, STK39, PDE4DIP, KDM5D, NPY,
ADIRF, CTBP2, PRSS8, HSD17B6, FAM50A, HSD17B11, FLRT3, DDX3Y, RNASE1, BRD4, EFNB2, ZNF12, MEIS2, LONP1, SLC6A8, IFI44L, PLCB3, TGFBR3, ADIPOQ, RABEP2, TRPM4, DUSP5, USP9Y, CSRP1, AEBP1,
LIMCH1, CHAC1, ACO2, ZSWIM8, WDR45, FOXJ3, ZCCHC2, AGR2, PAX5, CYP51A1, CRISP3, PLA1A, CLIC2, RBCK1, MICALL2, ALDH4A1, AOC3, PLEKHM1, AMIGO2, VEGFA, RPS4Y1, ENO3, SC5D, COL4A6, DRAM1,
CADM1, SCUBE2, TLE2, JUND, KLK3, TENM3, MPDZ, PDGFC, AXL, AREG, DDIT4, LPAR2, UBR4, AZGP1, GATA6, TBX3, AKAP9, IGF2R, SPATA20, ASPN, COL4A5, TENM1, NUMA1, TPSAB1, FADS3,
RERE, USP47, EHD2, WDR13, CBS, ECHDC2, THBS4, SUPV3L1, OSBPL10, AOX1, IL7R, RGS13, PHYH, KANK1, APOD, G6PD, PLD3, CPA3, GNA11, DHRS2, RRBP1, VEGFC, IFI6, CYP1B1, NPIPB3,
SLC4A4, NR3C1, MCOLN1, CPM, PNKP, PCK2, HMGCS1, NYNRIN, TUFT1, TBL1X, PNISR, EREG, DAPK1, POSTN, CLIP2, FST, STC2, ACTA1, CDC20, BASP1, GDF15, CEBPG, SLC38A10, SFRP1, WSB1,
COCH, HERC5, IGFBP6, OBSL1, NPIPA1, LMO3, ADARB1, PROCR, MT1E, GSDME, MAN2C1, CLGN, NOP53, NINL, PNMA8A, EXT1, ZNF160, TPSB2, SLC38A1, SLC7A5, NUPR1, RUFY3, G0S2, FTH1, ARMCX1,
TTC17, FHL1, ATP1A2, LPCAT1, TSPYL5, TIMP3, TRIB2, TBC1D9, CTH, ZNF91, SQSTM1, KLHDC10, MX1, CDK14, NUSAP1, ITPR3, SLC3A2, FBN2, ACBD3, FBLN1, MICAL2, PLIN1, FADS1, PFKM, EFEMP1,
CITED2, DPYSL2, GREB1, P3H2, SIDT2, PILRB, TSPAN4, NFE2L1, ACTC1, GGT1, TIMP1, PLAAT3, COMP, TRAPPC3, KLK2, ITGBL1

Set: Bumetanide
